Organism: Homo sapiens
Source: Harmonizome dataset CMAP Signatures of Differentially Expressed Genes for Small Molecules
Set type: small molecule perturbation
Association: gene-small molecule associations by differential expression of gene following small molecule perturbation
Measurement: gene expression by microarray

Increased expression (99):
RPL10, ST3GAL5, CD177, CNGB1, SYNJ1, ARR3, GPM6B, GSTP1, IL6ST, EBF2, A1CF, SPTBN1, ASIC1, MOBP, MEGF6, HIGD2A, APBA2, MYL4, NUDT18, NRSN2, CD22, VDR, AUTS2, SIPA1, WHRN,
TLE2, HLA-DOA, AP1S1, GNPTAB, MSL3, RGSL1, MXRA8, ZNF613, SLN, LTBP4, EFNB3, NFRKB, CAMK2B, PPARD, RXRB, APBA3, DNAJB12, HRH2, MASP2, ITGAM, PML, HPS1, SIGLEC7, LPXN, ZNF783,
DHX34, PLEK, RNF122, DRD2, ARHGEF2, SLC52A1, ADAMTS20, SHOX2, RUNX1T1, GGT1, PPIL2, PIP5K1A, H3C11, BTBD7, FLJ42627, IFNA16, NPTX2, PPP4R4, SECTM1, RUFY3, BARX2, USB1, KCNQ2, PDE4DIP, CDK18,
RARB, FN1, ZNF117, ARHGAP33, IRF4, IGF1R, FHL1, GK, VPS13D, TBC1D19, FAXDC2, PTPN2, ATP6V1B1, PDGFRB, PBX2, MINDY2, PRSS53, DOCK5, SASH1, LRRC41, ARVCF, CSF1R, TBX5, PRF1

Decreased expression (99):
- CAMK1 (calcium/calmodulin dependent protein kinase I)
- BICRA (BRD4 interacting chromatin remodeling complex associated protein)
- GID4 (GID complex subunit 4 homolog)
- CST6 (cystatin E/M)
- SULT4A1 (sulfotransferase family 4A member 1)
- TTC33 (tetratricopeptide repeat domain 33)
- SIRAL2 (SIR2 antiphage like 2)
- BBS10 (Bardet-Biedl syndrome 10)
- RNF2 (ring finger protein 2)
- SIX1 (SIX homeobox 1)
- NPY5R (neuropeptide Y receptor Y5)
- CAPN5 (calpain 5)
- ICE2 (interactor of little elongation complex ELL subunit 2)
- GINS4 (GINS complex subunit 4)
- MUL1 (mitochondrial E3 ubiquitin protein ligase 1)
- MYO1D (myosin ID)
- ZNF282 (zinc finger protein 282)
- ATP8B1 (ATPase phospholipid transporting 8B1)
- LZTR1 (leucine zipper like post translational regulator 1)
- THRAP3 (thyroid hormone receptor associated protein 3)
- IPPK (inositol-pentakisphosphate 2-kinase)
- SPINK5 (serine peptidase inhibitor Kazal type 5)
- HDAC5 (histone deacetylase 5)
- ZNF652 (zinc finger protein 652)
- UBXN6 (UBX domain protein 6)
- RFTN1 (raftlin, lipid raft linker 1)
- UBQLN4 (ubiquilin 4)
- ZBTB6 (zinc finger and BTB domain containing 6)
- ZNF205 (zinc finger protein 205)
- WDR91 (WD repeat domain 91)
- GRPR (gastrin releasing peptide receptor)
- ANXA2P3 (annexin A2 pseudogene 3)
- CLSTN2 (calsyntenin 2)
- ZNF211 (zinc finger protein 211)
- TRAIP (TRAF interacting protein)
- ZDHHC24 (zDHHC palmitoyltransferase 24)
- TRAF6 (TNF receptor associated factor 6)
- NPIPB3 (nuclear pore complex interacting protein family member B3)
- BBS7 (Bardet-Biedl syndrome 7)
- WDR25 (WD repeat domain 25)
- IPO8 (importin 8)
- MEIS2 (Meis homeobox 2)
- PARD6B (par-6 family cell polarity regulator beta)
- AXIN1 (axin 1)
- TWF2 (twinfilin actin binding protein 2)
- CORO7 (coronin 7)
- PCDHB3 (protocadherin beta 3)
- GSTA4 (glutathione S-transferase alpha 4)
- MTMR11 (myotubularin related protein 11)
- MCOLN1 (mucolipin TRP cation channel 1)
- URB2 (URB2 ribosome biogenesis homolog)
- SERPINA5 (serpin family A member 5)
- SEMA4D (semaphorin 4D)
- EEF2KMT (eukaryotic elongation factor 2 lysine methyltransferase)
- PLOD1 (procollagen-lysine,2-oxoglutarate 5-dioxygenase 1)
- RAB30 (RAB30, member RAS oncogene family)
- LGALS4 (galectin 4)
- LIG4 (DNA ligase 4)
- CORT (cortistatin)
- CCP110 (centriolar coiled-coil protein 110)
- BCL11B (BCL11 transcription factor B)
- FKBP5 (FKBP prolyl isomerase 5)
- ACAD10 (acyl-CoA dehydrogenase family member 10)
- SLC25A23 (solute carrier family 25 member 23)
- ZNF428 (zinc finger protein 428)
- DNMT3A (DNA methyltransferase 3 alpha)
- TRAPPC14 (trafficking protein particle complex subunit 14)
- RCOR3 (REST corepressor 3)
- SLC68A1 (solute carrier family 68 member 1)
- FER (FER tyrosine kinase)
- APOLD1 (apolipoprotein L domain containing 1)
- ZNF76 (zinc finger protein 76)
- CNKSR1 (connector enhancer of kinase suppressor of Ras 1)
- EIF2S3 (eukaryotic translation initiation factor 2 subunit gamma)
- CPE (carboxypeptidase E)
- SUZ12P1 (SUZ12 pseudogene 1)
- CTSF (cathepsin F)
- GLI3 (GLI family zinc finger 3)
- PLD2 (phospholipase D2)
- XRCC3 (X-ray repair cross complementing 3)
- LRCH1 (leucine rich repeats and calponin homology domain containing 1)
- ERMAP (erythroblast membrane associated protein (Scianna blood group))
- GMPR (guanosine monophosphate reductase)
- RAB8B (RAB8B, member RAS oncogene family)
- ZNF286A (zinc finger protein 286A)
- FGD1 (FYVE, RhoGEF and PH domain containing 1)
- FAM131A (family with sequence similarity 131 member A)
- STRA6 (signaling receptor and transporter of retinol STRA6)
- ZNF623 (zinc finger protein 623)
- CCNT1 (cyclin T1)
- MYL5 (myosin light chain 5)
- STAG3 (STAG3 cohesin complex component)
- NPFFR1 (neuropeptide FF receptor 1)
- SPINK4 (serine peptidase inhibitor Kazal type 4)
- SSR3 (signal sequence receptor subunit 3)
- RSF1 (remodeling and spacing factor 1)
- JMJD4 (jumonji domain containing 4)
- ELOVL4 (ELOVL fatty acid elongase 4)
- CRABP1 (cellular retinoic acid binding protein 1)

Gene list: zimeldine-1512
